Gene set: Alpidem
Species: Homo sapiens
Database: Enrichr library LINCS L1000 Chem Pert Consensus Sigs
Set type: genes differentially expressed after treatment with a drug or compound
Resource: https://maayanlab.cloud/sigcom-lincs/#/Download

Up-regulated or higher (247):
TKT, MAP7, ASPM, TOP2A, TCIM, TPX2, YWHAH, MPO, LDHA, SPINK2, POSTN, ASPN, FBN2, DENND1B, PPP6C, IRS2, TCFL5, RET, IL7R, CXCL14, SHROOM2, ANGPT1, CAPN3, PIM1, PCLAF,
AMD1, SHC1, CCR7, G6PD, PTK2, GABARAPL1, MET, CUX1, GCLC, C1RL, DNAJA1, MYO10, SRSF10, MB, MREG, TCTA, LGR5, NDRG1, PRC1, PRKDC, KPNB1, CHP1, YBX3, SH3BGRL3, ADM,
CD55, RAB38, MBOAT7, DDAH1, EFEMP1, PDAP1, COL3A1, SMC4, TTN, SNCA, ADGRE2, NLRP2, TFF3, HLA-B, TGFBI, HACD3, HOXA5, SCNN1A, NISCH, HNRNPM, GALNT2, MAPK1, TNNC2, MKNK1, SIK1,
SSBP2, PTP4A1, SORL1, S100A10, GNA13, BRD4, CRIP1, LOX, PTGER4, CS, UTP18, GREB1, KPNA2, GOLIM4, SERPINI1, DYNC1H1, FPGS, ESRP1, GNA11, COL4A5, NELL2, TARBP1, CHST2, MAP3K5, RPA2,
COL4A1, EIF4G3, ANPEP, NFE2, SERPINA1, HP, IL1RAP, HSP90AA1, TRA2B, NVL, UBE2S, PIGB, ERAP2, TRMT5, APMAP, ADGRG1, TBX3, CD44, PXDN, KRT8, PFKP, GUCY1A1, IGSF1, HSPH1, ZMIZ1,
TUG1, SDC2, TOMM20, ZFAND5, EGR2, SLC7A5, GSE1, EPS8, ADAM10, CENPF, PLS3, LPAR1, PALMD, RNPEP, UCHL1, MYBL1, CCNB2, NPEPPS, SNX7, SNTB1, DNAJB6, PLEKHM1, PLCB3, CCNA2, SCYL2,
HNRNPA2B1, CDH1, CTPS1, CRKL, SLC27A3, PLA2G2A, PEG10, KRT18, PRKACB, PLOD2, SF1, ACTA1, MBNL2, PLEKHB1, CD9, SGPP1, PXN, CDK1, TUFT1, C3, PTPRF, ALDH3A2, PDGFRL, SPP1, NOP56,
SOD2, LAMA4, RRS1, HOXC6, FOXO1, YWHAZ, FLRT3, CHEK2, SEMA3C, SKP2, ABCC3, TAF15, ATP11B, PDGFD, LMNB1, MAOA, ARID4B, ALDH5A1, CHI3L1, NEBL, PSMB4, PHACTR2, CPE, ADCY1, ODAM,
ITGA6, IGFBP6, SLC25A13, SERPINB9, VPS13B, RAD23B, PTPRE, PKM, MYH10, FAIM, ELP1, USP14, PON3, RSRP1, COQ8A, RANBP1, TIMELESS, NUSAP1, FAM120A, NRIP3, F3, PMM2, SVIL, ELOVL5, COL1A2,
CDC20, ALDH3A1, LUM, ST3GAL5, GATA3, SI, CHRNA1, ZWINT, SELL, ABLIM1, SOX11, DLK1, GPC3, SNX10, BAG3, SLC6A8, TOX3, PGD, BCL6, AZGP1, MICAL3, COBLL1

Down-regulated or lower (247):
MAMLD1, CUEDC1, RRAS, SLC1A1, CLEC2B, EIF4E2, PUDP, RSL24D1, JCHAIN, ZMAT3, SORBS3, SMIM8, RASL11B, NKX3-1, STC2, RAB33A, SMARCE1, ALOX5, CASP10, DCK, MT1HL1, CLGN, KRT23, DOK5, CIAPIN1,
NDUFB5, HTRA2, WIF1, CCNA1, TMC5, FOLR1, SIAH1, MYH11, EPHX1, KCTD12, RXYLT1, GSTP1, CLINT1, MT1E, FUCA1, ELK3, GSTO1, LEPR, ARPP19, RFC5, INPP1, PID1, PRKCQ, FGFR2, REEP1,
TIMM17B, GNPDA1, TIMM9, GATM, CYP1B1, HES1, RTN2, S100A4, CEACAM6, MSANTD2, STK10, KRT17, CX3CR1, INA, OPHN1, PLAT, CDC42EP3, S100P, ADRB2, ZNF423, TGFB1I1, DBI, NUPR1, FEZ1, CNN1,
HIGD1A, SERPINB2, ZBTB18, FAM107A, RPL39L, MEIS1, TNFAIP8, AMDHD2, FAM162A, PGAM1, CCDC92, NPRL2, CALB1, PHLDA1, CREB3L2, C2CD2, LSR, SCD5, EIF1AY, MT1H, SERPINE2, TMEM100, GPNMB, GPM6A, RASIP1,
CSK, SCGB1A1, TPRKB, TFPI2, UTP11, EVI2A, BAMBI, CXCL8, CLIC5, CORO1A, TNFSF10, INSIG1, SLC4A4, CFD, COMMD8, CSRP1, FOXF1, RPS27L, STIMATE, PLIN2, PTGIS, SRGN, EMP3, ALG5, SDHD,
KRT10, ELF3, GAD1, IER3IP1, WWC1, GHITM, JAG1, STT3A, RAI2, ICAM2, NR2F6, CYP3A5, TIPARP, MRPS16, RPL26L1, TNFRSF10B, ANO1, ANK2, CCL5, SYNM, BAG2, UGT2B28, FGF7, SCGB2A1, BAD,
OGG1, DIMT1, ASXL2, COX7A2, FRZB, KLK10, ASRGL1, TM4SF4, OLFML3, DUSP11, PTX3, SLC30A1, SORBS2, NDUFB8, RGS2, BCHE, IGFBP4, GATA6, CCP110, CCN2, HS3ST2, MT1X, MPHOSPH6, ARHGEF3, SCP2,
RAB11FIP2, SPCS3, SST, CCL20, ZNHIT3, TCF21, GOLT1B, HMGCS2, NME5, SAR1B, CAPN2, SGK1, LMO2, SGCB, KRT14, FABP5, PRELP, MRPL11, METTL18, COBL, TAGLN, S100A2, PTPRN2, SCYL3, AIF1,
SCGB1D2, IL6, GPR137B, SCN3A, GADD45A, MT1F, HBB, IL32, HLA-DRA, VTCN1, GAS6, SLC19A2, METTL5, CYBA, FMO3, YIF1A, PLAC8, NDNF, COX7A1, SMTN, LIPA, CCND2, MT1G, SUPV3L1, EMILIN1,
PDLIM2, KLK11, MYRF, C7, AK4, PHGDH, BEX1, DLX2, EYA2, MT1M, RNASE1, CXCL12, DACT1, DUSP7, GREM1, UQCRQ, TXNIP, GMFG, STAMBP, PSMB10, RAB9A, ASS1
